# CPC014 SKB 24H-BRD-U86922168-10.0

Organism: Homo sapiens
Source: Enrichr library LINCS L1000 Chem Pert
Set type: genes differentially expressed after treatment with a drug or compound
Resource: https://clue.io/

Up-regulated or higher (178):
ABCA5, ABCA6, ACTG1, ADAM11, ADCYAP1, AIPL1, AKR1C1, ALDH1B1, ALX3, AMDHD2, ANKRA2, ANKRD10, ANKRD17, ANKRD36BP2, ANO1, ANXA11, ANXA4, APOBR, AQP1, ARG2, ARHGAP28, ARHGAP35, ARHGEF3, ARID5B, ARPC2,
ASB4, ASMT, ASMTL-AS1, ATF4, ATP11A, ATP5PF, ATP6V0E1, B3GALNT1, BAG4, BAIAP2, BET1, BEX4, BMP4, BPESC1, BRAP, BTG3, BTN2A2, CALM3, CASP10, CASP6, CASQ1, CAT, CCDC6, CCL25, CCNA2,
CCNL1, CD209, CD4, CD6, CD7, CD8B, CDADC1, CDC42EP2, CDK11A, CDK4, CENPM, CEP85, CHRNA5, CLTB, CNTNAP2, COBL, COL1A1, CPB2, CREB1, CREBL2, CSF3, CSF3R, CSTB, CSTF2T, CTBP1,
CTBP2, CTDSPL, CTRL, CTSA, CXCR3, CYLD, CYP3A43, CYP3A7, DAP, DCAF6, DCT, DCTN5, DDAH2, DDX4, DERA, DHRS12, DMAC2L, DSTN, DTNB, E2F2, EGR1, EIF4EBP2, ELAC1, EML3, EOLA1,
EPHA3, ERAP1, EYA1, FAM53C, FGA, FGF6, FLAD1, FN1, FUT6, GABRB2, GALNS, GATA1, GGCX, GGT1, GJB1, GPKOW, GPR50, GPRASP3, GRIK2, GUCY1B1, GYPA, HCCS, HCFC2, HCG4B, HEMK1,
HIGD1A, HIRA, HLF, HNF4G, HTATSF1, IPO13, ITGB1, JPT2, KCNQ1, KDM4A, KIAA0753, KIF5C, KLF3-AS1, KLHL21, KLK1, LOXL1, LRPAP1, LSM14A, MBD3, MPC2, MTCL1, NFX1, NPR2, NR1H2, NUBP2,
PAX8, PCM1, PKP3, PMM2, PPM1H, PRRC2C, PTK2B, PWP1, REG1CP, RHOV, SH3BP5, SKIC2, SLC35A1, SMIM8, SMNDC1, SYNGR3, TAF1A, TAF1C, TCAF1, TIMP2, TMEM97, TRAPPC3, TRIM13, UBQLN2, UGCG,
UTP25, VAPB, ZNF273

Down-regulated or lower (161):
AGGF1 EML3 GABBR2 CNOT3 COLGALT2 STXBP2 IGFBP2 HSPG2 CD320 IQSEC3 CRYGC LILRB2 CTNNA1 PATZ1 OGG1 ABCC8 HR44 ITGA1 KLK2 ZSCAN12 TLE1 CDKL3 EPCIP IGFBP1 B2M
CNOT8 CD55 CALM1 ADAM17 PDIA6 ACAA2 IFI44L ATP6V0A4 BZW1 LDB3 CHRNA4 ICAM2 ATP8B2 GRID2 CPOX CPSF7 CLN3 LDAH ERN1 CRYBB1 MDN1 ERAL1 GPATCH8 ADH5 HMBS
C5 P2RY14 EID1 KCNH2 ANGEL2 GATD3 AURKA IQGAP1 ASRGL1 CPNE6 HESX1 IL22RA1 NPHS1 RADX EZR ATXN10 ITGB3 CFP NRXN2 RETREG2 HFE CTSZ EPM2A MSX1 COPB2
NOAZFP ZNHIT6 CENPC GAPDH MAPKAPK5 TESK1 ADO EIF3M FDFT1 NOX1 EPS8L2 EIF5A GRM4 RBM15B DPF2 CHN2 TEFM CTSS ZNF783 ZNF79 CALR P2RY2 POP4 ZNF787 RRP8
ZNF132 MPP3 BCL6 LGI2 CPA2 ATP6V0C DAB2 COCH PIN1 CCL18 NDUFS6 BIRC3 RRN3 ALDH6A1 CD53 NUP133 CFAP298 COX7C CACNB1 CLEC7A TUBB4B AKTIP IDH3A ATG3 RHOG
SSBP2 CLDN3 AKAP7 GRIN1 SMYD3 ACAD8 CDH6 ZKSCAN4 ZNHIT2 ASS1 NCKAP1 CRYGB DOCK6 CRYGA BCKDHB IDH3G ZNHIT3 ACSF2 LGR4 MCTP1 PHC1 KDSR JMJD7 BCLAF1 PATJ
RBCK1 PRR16 KIFC3 CARD10 FOXO4 BPIFA1 CREBBP TCF3 SNCA NUP98 XBP1
